Organism: Homo sapiens
Source: Enrichr library LINCS L1000 Chem Pert
Set type: genes differentially expressed after treatment with a drug or compound
Resource: https://clue.io/

Up-regulated or higher (21):
- SLC22A1 (solute carrier family 22 member 1)
- ARTN (artemin)
- BRD4 (bromodomain containing 4)
- ETHE1 (ETHE1 persulfide dioxygenase)
- CDK10 (cyclin dependent kinase 10)
- HMGCS1 (3-hydroxy-3-methylglutaryl-CoA synthase 1)
- NUSAP1 (nucleolar and spindle associated protein 1)
- RPL18 (ribosomal protein L18)
- HLA-DRA (major histocompatibility complex, class II, DR alpha)
- SOD2 (superoxide dismutase 2)
- CCHCR1 (coiled-coil alpha-helical rod protein 1)
- CALM1 (calmodulin 1)
- GDI2 (GDP dissociation inhibitor 2)
- ASCL1 (achaete-scute family bHLH transcription factor 1)
- GNG5 (G protein subunit gamma 5)
- FN1 (fibronectin 1)
- ECEL1 (endothelin converting enzyme like 1)
- HAUS7 (HAUS augmin like complex subunit 7)
- F11R (F11 receptor)
- SPINK2 (serine peptidase inhibitor Kazal type 2)
- EMX1 (empty spiracles homeobox 1)

Down-regulated or lower (50):
- ABCC6 (ATP binding cassette subfamily C member 6)
- ABCC8 (ATP binding cassette subfamily C member 8)
- ARHGAP33 (Rho GTPase activating protein 33)
- ARHGAP35 (Rho GTPase activating protein 35)
- BCAR3 (BCAR3 adaptor protein, NSP family member)
- BRD3OS (BRD3 opposite strand)
- CD163 (CD163 molecule)
- CUL5 (cullin 5)
- DTX2 (deltex E3 ubiquitin ligase 2)
- EN1 (engrailed homeobox 1)
- EN2 (engrailed homeobox 2)
- FASTKD5 (FASTK mitochondrial RNA regulator 5)
- GABRA2 (gamma-aminobutyric acid type A receptor subunit alpha2)
- GATA1 (GATA binding protein 1)
- IER3IP1 (immediate early response 3 interacting protein 1)
- IFNA14 (interferon alpha 14)
- IL17RC (interleukin 17 receptor C)
- IL27RA (interleukin 27 receptor subunit alpha)
- IQCH (IQ motif containing H)
- IQSEC3 (IQ motif and Sec7 domain ArfGEF 3)
- ITIH4 (inter-alpha-trypsin inhibitor heavy chain 4)
- ITPR1 (inositol 1,4,5-trisphosphate receptor type 1)
- KCNA10 (potassium voltage-gated channel subfamily A member 10)
- KIAA0509
- KNG1 (kininogen 1)
- LDB3 (LIM domain binding 3)
- MARF1 (meiosis regulator and mRNA stability factor 1)
- NRG1 (neuregulin 1)
- OPRM1 (opioid receptor mu 1)
- OR10J1 (olfactory receptor family 10 subfamily J member 1)
- PAX8 (paired box 8)
- PDGFRL (platelet derived growth factor receptor like)
- PIH1D1 (PIH1 domain containing 1)
- PLXNB2 (plexin B2)
- PPFIBP2 (PPFIB scaffold protein 2)
- PPP1R14D (protein phosphatase 1 regulatory inhibitor subunit 14D)
- PPP4C (protein phosphatase 4 catalytic subunit)
- PRDM2 (PR/SET domain 2)
- PRR14 (proline rich 14)
- PRR16 (proline rich 16)
- SMPD1 (sphingomyelin phosphodiesterase 1)
- TBX10 (T-box transcription factor 10)
- TEAD3 (TEA domain transcription factor 3)
- TGFBR2 (transforming growth factor beta receptor 2)
- TGM2 (transglutaminase 2)
- TLR5 (toll like receptor 5)
- ZNF10 (zinc finger protein 10)
- ZNF329 (zinc finger protein 329)
- ZNF821 (zinc finger protein 821)
- ZNF83 (zinc finger protein 83)

Gene list: CPC013 VCAP 6H-BRD-K15107389-10.0
